Silenced gene: ARHGEF39
Species: Homo sapiens
Database: CM4AI KOLF21J CRISPRi Gene Perturbation Atlas, Harmonizome

Up-regulated genes (224):
ACKR1, ACTA1, ACY3, ADAT3, AGGF1, AGRP, AIPL1, ALDH8A1, ALLC, AMDHD1, AMIGO1, ANXA1, ANXA13, ANXA2R, APOC2, AQP7, ARHGEF5, ATP6V0D2, BCL2A1, BHLHA9, BSND, C10orf71, C20orf144, C22orf31, C5orf46,
CA5A, CA5B, CARD9, CBX8, CCDC17, CCDC183, CCIN, CCP110, CCR3, CD163, CDCA3, CEACAM16, CEACAM21, CEACAM8, CHAT, CHST5, CIMIP2B, CIMIP6, CIMIP7, CLEC18A, CLEC19A, CLK2, CMPK2, CMTM5, CNGB1,
CNR2, CRB3, CRIP1, CRLS1, CSF1, CSNK2A2IP, CSRP3, CTRC, CTSS, CXCR2, CXCR6, CYBB, CYP2D6, CYP7B1, DDC, EGR2, EMX2, ENPP5, EXOC4, FAM151A, FAM180A, FDXR, FFAR4, FGFR2, FKBP1C,
FOXA1, FOXP4, FUT5, GABRR2, GAD1, GALE, GCSAM, GLT6D1, GOLGA6A, GOLGA6D, GPALPP1, GPD1, GPR26, GPR61, GPR85, GSTT2, H3C3, H4C12, HEATR4, HEATR9, HEPACAM, HMGB4, HNF1A, HPR, HTR3B,
HTR4, IFITM5, IFNL4, IGFL2, IL17D, IL1R1, ISLR, KAZALD1, KCNA4, KCNJ15, KCNN1, KDM4D, KIDINS220, KRTAP20-3, LDHAL6A, LDHAL6B, LGALS2, LITAFD, LLGL1, LMOD2, LRG1, LRRC73, LRRN4, LTF, LY96,
LYPD2, LYPD6, MAEL, MAGEC3, MGAM2, MLC1, MMP26, MMS19, MRPS5, MRTFB, MS4A2, NAP1L2, NAP1L5, NIPAL4, NPC1, NSG2, NUPR1, NUTM2A, OPALIN, OR14A2, OR52N4, OR5B2, OTOS, P2RY2, PAGE4,
PCDHA5, PCDHB10, PCDHGB3, PDCD6, PGAM4, PHF20L1, PIH1D2, PKDREJ, PLA2G2C, PNMA6F, PPP1R27, PRDM13, PRDM7, PRND, PTAR1, PXT1, RAB41, RAX2, RELT, REM1, REN, RFPL3, RGPD4, RGS9BP, RMC1,
RNF114, RSPH10B, RXFP1, SAA1, SBSN, SCN3A, SERPINB4, SF3A1, SH2D6, SHISAL2A, SIX2, SLC12A3, SLC34A3, SLC46A3, SLC5A7, SLU7, SMIM34, SNX9, SP5, SPACA5, SRGAP2B, SSTR5, TBX20, TEKTL1, TGM1,
TLX2, TMDD1, TMEM119, TMEM215, TMEM243, TMEM255A, TNFRSF13B, TNFSF10, TNFSF12, TP53, TPSAB1, TRIM3, TRIM42, TTC36, TUBA3E, TWIST1, UBL4B, UGT1A7, UTP11, VSTM1, WDR64, WNT7B, ZC2HC1B, ZNF596
